BRD-K91134378_Furan-2-yl-[4-(2-methyl-5,6,7,8-tetrahydro-benzo[4,5]thieno[2,3-d]pyrimidin-4-yl)-piperazin-1-yl]-methanone MLS-0083944.0001_PC3_24.0_h_10.0_um
Homo sapiens, Harmonizome dataset LINCS L1000 CMAP Signatures of Differentially Expressed Genes for Small Molecules

Set type: small molecule perturbation
Association: gene-small molecule associations by differential expression of gene following small molecule perturbation
Measurement: gene expression by L1000 assay

Increased expression (10):
- SFN (stratifin)
- CH25H (cholesterol 25-hydroxylase)
- EPN2 (epsin 2)
- DDIT4 (DNA damage inducible transcript 4)
- KRT14 (keratin 14)
- XPO7 (exportin 7)
- IGFBP3 (insulin like growth factor binding protein 3)
- STX1A (syntaxin 1A)
- CXCL5 (C-X-C motif chemokine ligand 5)
- NDRG1 (N-myc downstream regulated 1)

Decreased expression (14):
- ITM2A (integral membrane protein 2A)
- GLIPR1 (GLI pathogenesis related 1)
- CYP4B1 (cytochrome P450 family 4 subfamily B member 1)
- GUCY1A1 (guanylate cyclase 1 soluble subunit alpha 1)
- ARMCX2 (armadillo repeat containing X-linked 2)
- SPARC (secreted protein acidic and cysteine rich)
- LAPTM4B (lysosomal protein transmembrane 4 beta)
- ATF3 (activating transcription factor 3)
- CPE (carboxypeptidase E)
- 1060P11.3
- ANXA2 (annexin A2)
- CKS2 (CDC28 protein kinase regulatory subunit 2)
- ESRP1 (epithelial splicing regulatory protein 1)
- BEX4 (brain expressed X-linked 4)
